Gene set: CPC006 HT115 6H-zm 336372-102.71
Species: Homo sapiens
Database: Enrichr library LINCS L1000 Chem Pert
Set type: genes differentially expressed after treatment with a drug or compound
Resource: https://clue.io/

Up-regulated or higher (92):
- ADCK2 (aarF domain containing kinase 2)
- ADH5 (alcohol dehydrogenase 5 (class III), chi polypeptide)
- ALDH7A1 (aldehyde dehydrogenase 7 family member A1)
- ANGPT2 (angiopoietin 2)
- AP3S2 (adaptor related protein complex 3 subunit sigma 2)
- APC2 (APC regulator of Wnt signaling pathway 2)
- ARHGAP35 (Rho GTPase activating protein 35)
- ARID1A (AT-rich interaction domain 1A)
- ARL2BP (ARF like GTPase 2 binding protein)
- ART3 (ADP-ribosyltransferase 3 (inactive))
- ASPH (aspartate beta-hydroxylase)
- ATAD2 (ATPase family AAA domain containing 2)
- ATP2B3 (ATPase plasma membrane Ca2+ transporting 3)
- ATP5PF (ATP synthase peripheral stalk subunit F6)
- ATP6V0A1 (ATPase H+ transporting V0 subunit a1)
- AURKA (aurora kinase A)
- B4GALT7 (beta-1,4-galactosyltransferase 7)
- BABAM2 (BRISC and BRCA1 A complex member 2)
- BAZ2A (bromodomain adjacent to zinc finger domain 2A)
- BBS7 (Bardet-Biedl syndrome 7)
- BCLAF1 (BCL2 associated transcription factor 1)
- BLVRB (biliverdin reductase B)
- BMP8A (bone morphogenetic protein 8a)
- CALU (calumenin)
- CCNB2 (cyclin B2)
- CEACAM5 (CEA cell adhesion molecule 5)
- CEP72 (centrosomal protein 72)
- CHD8 (chromodomain helicase DNA binding protein 8)
- CIAPIN1 (cytokine induced apoptosis inhibitor 1)
- CIB2 (calcium and integrin binding family member 2)
- COCH (cochlin)
- CYLD (CYLD lysine 63 deubiquitinase)
- CYP2E1 (cytochrome P450 family 2 subfamily E member 1)
- DDR2 (discoidin domain receptor tyrosine kinase 2)
- DHRS12 (dehydrogenase/reductase 12)
- DKK3 (dickkopf Wnt signaling pathway inhibitor 3)
- DPT (dermatopontin)
- DYRK1B (dual specificity tyrosine phosphorylation regulated kinase 1B)
- EDNRA (endothelin receptor type A)
- EMILIN1 (elastin microfibril interfacer 1)
- FZD1 (frizzled class receptor 1)
- GABBR2 (gamma-aminobutyric acid type B receptor subunit 2)
- GGCX (gamma-glutamyl carboxylase)
- GUF1 (GTP binding elongation factor GUF1)
- HACL2 (2-hydroxyacyl-CoA lyase 2)
- HLA-DQB1 (major histocompatibility complex, class II, DQ beta 1)
- HMGA2 (high mobility group AT-hook 2)
- IFNAR1 (interferon alpha and beta receptor subunit 1)
- IFT122 (intraflagellar transport 122)
- INF2 (inverted formin 2)
- ING1 (inhibitor of growth family member 1)
- ITGB5 (integrin subunit beta 5)
- KDR (kinase insert domain receptor)
- KNL1 (kinetochore scaffold 1)
- KRT10 (keratin 10)
- KRT31 (keratin 31)
- KRT7 (keratin 7)
- LAMB1 (laminin subunit beta 1)
- MACROH2A1 (macroH2A.1 histone)
- MAP2K2 (mitogen-activated protein kinase kinase 2)
- MEAK7 (MTOR associated protein MEAK7)
- MELK (maternal embryonic leucine zipper kinase)
- MPC2 (mitochondrial pyruvate carrier 2)
- MVP (major vault protein)
- NABP1 (nucleic acid binding protein 1)
- NBR1 (NBR1 autophagy cargo receptor)
- NCAPD2 (non-SMC condensin I complex subunit D2)
- NCR3 (natural cytotoxicity triggering receptor 3)
- NEDD4L (NEDD4 like E3 ubiquitin protein ligase)
- NET1 (neuroepithelial cell transforming 1)
- NFIB (nuclear factor I B)
- NOX4 (NADPH oxidase 4)
- NPM1 (nucleophosmin 1)
- NPY4R (neuropeptide Y receptor Y4)
- NR0B1 (nuclear receptor subfamily 0 group B member 1)
- NR0B2 (nuclear receptor subfamily 0 group B member 2)
- NRG1 (neuregulin 1)
- NRIP3 (nuclear receptor interacting protein 3)
- NUCB2 (nucleobindin 2)
- OSBPL3 (oxysterol binding protein like 3)
- PATJ (PATJ crumbs cell polarity complex component)
- POU3F2 (POU class 3 homeobox 2)
- PRDM16 (PR/SET domain 16)
- PRRC2A (proline rich coiled-coil 2A)
- RETREG2 (reticulophagy regulator family member 2)
- RFNG (RFNG O-fucosylpeptide 3-beta-N-acetylglucosaminyltransferase)
- ST3GAL5 (ST3 beta-galactoside alpha-2,3-sialyltransferase 5)
- TAOK2 (TAO kinase 2)
- TM4SF1 (transmembrane 4 L six family member 1)
- WDR26 (WD repeat domain 26)
- WDR7 (WD repeat domain 7)
- YME1L1 (YME1 like 1 ATPase)

Down-regulated or lower (72):
- ZSCAN16 (zinc finger and SCAN domain containing 16)
- GALE (UDP-galactose-4-epimerase)
- ZZEF1 (zinc finger ZZ-type and EF-hand domain containing 1)
- AGFG2 (ArfGAP with FG repeats 2)
- MACF1 (microtubule actin crosslinking factor 1)
- CDK1 (cyclin dependent kinase 1)
- ZYX (zyxin)
- PLSCR1 (phospholipid scramblase 1)
- GATA1 (GATA binding protein 1)
- C2orf68 (chromosome 2 open reading frame 68)
- COX7A2 (cytochrome c oxidase subunit 7A2)
- BCR (BCR activator of RhoGEF and GTPase)
- HSPG2 (heparan sulfate proteoglycan 2)
- IGHM (immunoglobulin heavy constant mu)
- HEBP1 (heme binding protein 1)
- HLF (HLF transcription factor, PAR bZIP family member)
- SMARCD2 (SWI/SNF related BAF chromatin remodeling complex subunit D2)
- CHL1 (cell adhesion molecule L1 like)
- FYN (FYN proto-oncogene, Src family tyrosine kinase)
- NAXD (NAD(P)HX dehydratase)
- ZNF787 (zinc finger protein 787)
- AHNAK (AHNAK nucleoprotein)
- HLTF (helicase like transcription factor)
- NOTCH1 (notch receptor 1)
- CD320 (CD320 molecule)
- CYFIP2 (cytoplasmic FMR1 interacting protein 2)
- ATP2B2 (ATPase plasma membrane Ca2+ transporting 2)
- CLN5 (CLN5 lysosomal BMP synthase)
- AOX1 (aldehyde oxidase 1)
- DSP (desmoplakin)
- SQSTM1 (sequestosome 1)
- ARID4B (AT-rich interaction domain 4B)
- ABCC6 (ATP binding cassette subfamily C member 6)
- DCAF7 (DDB1 and CUL4 associated factor 7)
- ATF6 (activating transcription factor 6)
- EIF4EBP1 (eukaryotic translation initiation factor 4E binding protein 1)
- JMJD7 (jumonji domain containing 7)
- ELK4 (ETS transcription factor ELK4)
- AQP1 (aquaporin 1 (Colton blood group))
- ADM (adrenomedullin)
- CGREF1 (cell growth regulator with EF-hand domain 1)
- SGCB (sarcoglycan beta)
- DDIT4 (DNA damage inducible transcript 4)
- BMP7 (bone morphogenetic protein 7)
- ZNF79 (zinc finger protein 79)
- CETN1 (centrin 1)
- AK2 (adenylate kinase 2)
- ZSCAN12 (zinc finger and SCAN domain containing 12)
- CDH3 (cadherin 3)
- COG7 (component of oligomeric golgi complex 7)
- ADRA1A (adrenoceptor alpha 1A)
- MAN2B1 (mannosidase alpha class 2B member 1)
- CFLAR (CASP8 and FADD like apoptosis regulator)
- MMP1 (matrix metallopeptidase 1)
- ZNHIT3 (zinc finger HIT-type containing 3)
- CALM1 (calmodulin 1)
- CUL4B (cullin 4B)
- EPAS1 (endothelial PAS domain protein 1)
- APEH (acylaminoacyl-peptide hydrolase)
- ABCC8 (ATP binding cassette subfamily C member 8)
- ZNF783 (zinc finger protein 783)
- ZNHIT2 (zinc finger HIT-type containing 2)
- DKC1 (dyskerin pseudouridine synthase 1)
- EVL (Enah/Vasp-like)
- DENR (density regulated re-initiation and release factor)
- CHD3 (chromodomain helicase DNA binding protein 3)
- FRMPD1 (FERM and PDZ domain containing 1)
- CFAP68 (cilia and flagella associated protein 68)
- CNOT4 (CCR4-NOT transcription complex subunit 4)
- BMP4 (bone morphogenetic protein 4)
- EIF3A (eukaryotic translation initiation factor 3 subunit A)
- ZNHIT6 (zinc finger HIT-type containing 6)
